ITPK1
Homo sapiens, CM4AI KOLF21J CRISPRi Gene Perturbation Atlas, Harmonizome

Up-regulated genes (218):
ABCG8, ACOT12, ACTL8, AIRE, ALG8, ALMS1, ALOXE3, AMIGO1, ANKK1, ANKRD22, ANKRD62, APBB1IP, APOBEC3A, APOL6, AQP3, ARHGAP36, ARMCX5-GPRASP2, ART4, ARTN, ASAH2, ASTN2, ATOSB, ATP11A, AVPR1B, BIN2,
BIRC7, BPIFB1, C16orf78, C3orf80, C4BPA, C6, CACNA2D4, CACNG1, CALHM3, CCDC136, CCDC178, CCDC3, CCDC83, CCL5, CD248, CDC20B, CEP290, CHCHD2, CIMIP2C, CIMIP6, CMPK2, CNTD1, COX6A2, COX7A2, CST4,
CTXND2, CXCL6, CXCR5, CXorf58, CYP4F22, DBX2, DHH, DMBX1, DMP1, DMRTC1B, DSPP, EIF2B5, ELOA2, EMC10, ENTHD1, EPPK1, ERICH3, ERMN, FAM180A, FAM3D, FAM78A, FGD2, FGF6, FGG, FLI1,
GALNT6, GATA2, GATA6, GJC1, GLYAT, GOLGA6L7, GPR137B, GPR35, GRAP2, GRIA4, GSTT2B, GSTT4, GUCY2F, GYPE, HMX3, HR, IDI2, IFIT1B, IGIP, IL10RB, IL19, IL5RA, INSRR, KCNA1, KCNIP3,
KCNS1, KLHL1, KLK3, KLRF2, KRTAP10-7, KRTAP13-4, LAMP5, LAPTM5, LMNTD1, LMOD3, LOC124905976, LOC124906010, LRRC72, LVRN, LY9, MAMLD1, MANEAL, MILR1, MISP, MMP21, MNX1, MORN5, MRGPRF, MS4A18, MTR,
MYBPC1, MYOC, MYOF, NANOGNB, NANOS3, NDUFB1, NIPAL4, NKX2-2, NMUR2, NOTCH2NLB, NPPB, OR4N2, OR51B5, OR56A5, OXLD1, P2RX2, P2RY2, PCDHA3, PCDHB12, PITX1, PLCD1, PLCZ1, PNLIPRP1, PPIAL4H, PPM1H,
PPP1R27, PRG3, PSG8, PTX3, QRFP, RBBP8NL, RGPD3, RGS21, RIMBP2, RNASE10, RNF169, ROR1, RRAD, RSKR, S100A5, S100A7, SAA1, SCNN1D, SEC22B, SH2D7, SKOR2, SLC29A3, SLC34A3, SLC40A1, SLC6A4,
SMIM31, SMIM35, SPATA18, SPTB, SPTBN5, SSTR1, ST6GALNAC1, STK11, STMN2, SYCE3, SYNE3, TAS2R3, TBC1D20, TBC1D28, TBPL2, TBX3, TCN1, TEKT5, TEKTL1, THEM5, THEM6, TMEM154, TMLHE, TRABD2B, TRIM49,
TRPC5OS, TRPM5, TSPAN1, TUBA3D, UGCG, ULBP1, USP8, VSTM5, VWF, WFDC6, WWP2, ZFYVE28, ZMYND10, ZNF585B, ZNF594, ZNF648, ZP1, ZSCAN4
